Gene list: LY86
Species: Homo sapiens
Database: Harmonizome dataset LINCS L1000 CMAP CRISPR Knockout Consensus Signatures
Description: lymphocyte antigen 86.  (NCBI Entrez Gene Database, 9450)
Link: https://ncbi.nlm.nih.gov/gene/9450
Set type: gene perturbation
Association: gene-gene associations by differential expression of gene A following perturbation of gene B
Measurement: gene expression by L1000 assay

Increased expression (250):
CA2, SPRED2, EIF1AY, RPS4Y1, FIS1, KDM5D, HBB, MT1E, NME4, AK4, MT1M, TSPYL5, DDX3Y, SELENOW, MT1G, SLC4A4, DCK, LTF, CGRRF1, CHI3L1, MBD1, EAPP, SCD, ARID4A, MT1F,
MXRA7, CLCA1, PHLDA1, RSL24D1, TMEM38B, FABP1, CEMIP, GSTO1, NDUFB5, RGS10, MAD2L1, RPA3, POLE2, C1orf54, SPARCL1, FGFR3, GLUD1, QDPR, SELENOT, TXNDC9, FAM107A, LSM1, LST1, RAB32, COMMD8,
CCNC, KRT20, BEX3, TMEM14B, ECI2, DCXR, PPP2R3C, GABARAPL2, SPINK4, AREG, NAT1, ASCL1, BEX1, PLPBP, DOK5, ATG5, LOX, PBK, ENPP2, TNNT1, FAM171A1, RNASE1, ZDHHC4, MRPL11, UCHL1,
UGCG, FABP7, CLU, AMD1, MREG, COMMD10, B3GNT2, AZGP1, SPRY2, CXCL12, GLUD2, MT1HL1, ATP6V1D, PDP1, VBP1, CLNS1A, SKIC8, NDUFS4, EAF2, CETN2, MLF1, GTPBP8, HBS1L, PMP2, PLA2G2A,
TBL1XR1, CAPG, SLC26A3, SERPINA3, MT1X, COX7B, TSPAN6, CDC42, PFDN5, AGT, SELL, DPY19L4, ZBTB18, LYRM4, CYB5A, PLEKHF2, SLC15A2, ACYP2, EHHADH, RNASE6, PSMA6, CHCHD2, SULT1B1, CAPZA2, SIDT1,
RPL26L1, MT3, PTP4A1, REG3A, APOC2, GPA33, RASSF2, ABHD10, NUP37, RMDN1, SIVA1, MT1H, TFF1, KCNE4, NT5E, BANK1, MDK, NHERF1, MUC2, IFNGR1, RPP40, BATF3, ALCAM, TMT1A, IL7R,
AGPAT5, PITPNC1, PCK1, TIMM22, ANXA3, CRYL1, GCA, HSBP1, RBM3, MPC1, PEX3, GGH, NFU1, CNOT8, TCEAL1, CEP15, MRPL58, MSMO1, FMO5, ACAT2, NMT2, RHOB, BCL2A1, COQ8A, LSM2,
CCNA2, GET1, HIGD1A, CYBRD1, FAM162A, SPC25, PIN1, NDC1, ADIRF, LTB, PPP1R16B, CR2, HMGCS2, SLC39A14, ZG16, TARP, GFAP, AOC1, MED28, ASF1A, CCNG1, TMEM126B, GOLGA7, TMEM204, HERPUD1,
MRPS33, P2RY14, ADD3, CLDN8, POLR2I, NIP7, GLUL, POLB, SEMA6A, RBX1, ATOX1, CDCA4, RGS1, EIF2S1, MRPL48, DHCR7, CEP68, ATRAID, MOCS2, DLGAP5, PRKCQ, ADAT1, NSL1, OIP5, IL15,
NMD3, ERLIN2, SLC16A1, TRAPPC2L, BUD31, DYRK4, CNN3, PRKAR2B, NDRG2, CDKAL1, FASTKD2, ACOX2, ARMCX2, HLA-DOB, SAR1B, GAMT, CYP51A1, BAALC, SLC35A5, AQP1, IL1R2, PRDX3, CNIH1, CYB5R4, LGALS2

Decreased expression (248):
CHAC1, SSBP2, SMC1A, KRT17, NEAT1, KRT7, STXBP2, GNAS, HS2ST1, MMP7, MAGEA3, AMIGO2, MXRA5, SERPINA1, LAMB3, CTSC, MAF, COL7A1, FN1, PPL, SLPI, CDC20, AKR1C2, XIC, PDZRN3,
COL4A5, TACSTD2, NVL, AGR2, KRT15, INAVA, AHNAK2, KDM6A, GBP2, HSPA6, SERPINB5, EGR2, TFPI2, COG7, CDK5RAP3, IFI27, ADGRG2, TGFBI, PKD1P1, HGF, GABRE, DEGS1, IRS2, KRT16, GOLGA8H,
MCOLN1, VLDLR, MYH11, S100A11, LUC7L3, PKP1, IKBKE, SIK1, IGF2R, UBA1, CST1, AOPEP, ACTG2, COL9A2, MLPH, PLXNB2, COL6A3, STS, APOL1, WDR7, COL4A6, CKAP4, AMOTL2, DDX3X, NPIPA1,
SCPEP1, CLEC2B, NID1, GALNT2, TMX4, EPB41L3, FRZB, UBR4, NFATC3, DMTF1, PLBD1, CD14, AKR1B10, ZFAND5, KRT14, EGFL6, SLC39A8, PARP12, PUDP, AEBP1, ASS1, MFAP4, CP, NID2, NCKAP1L,
PNN, SIDT2, MAGEA12, GULP1, PLXNC1, TUBA4A, SRSF11, SSX1, SKIC2, AKR1C1, USP9X, CTSA, RIN2, GAS1, DCLK1, HMOX1, TFAP2C, TNFAIP2, NELL2, ARHGDIB, DMXL2, ADARB1, FAM120A, GABRP, PAPSS1,
TUG1, NR0B1, TRIM29, ELF5, SLC75A1, S100P, HSPB8, HOXC6, DAPK1, MYO10, MINK1, PRSS21, PTPN13, TIMM17B, RGS16, OSBPL10, SPG11, GPR87, ZNF185, OSR2, RIPK4, NPIPB3, MYRF, RRBP1, EGR1,
CREB3L2, OFD1, FBLN1, ZNF83, CDA, PAM, AIM2, PICALM, AQP3, CYTH1, UPF3B, TUBB2B, WLS, LAMB1, PODXL, GOLGA8A, CLEC7A, ARGLU1, H2BC5, YBX3, ZNF160, RBBP6, SERPINB2, GBP1, MNT,
STK38, ECM1, SPEN, PDZK1IP1, LAMC2, CCNL2, COL14A1, CD55, PTN, RNF167, SUN1, TBL1X, HERC1, ABCG1, SMARCC2, LCK, ZEB2, CMAHP, SMAD7, TAGLN, SRSF4, PRRC2C, FAM13A, ZC3H11A, CAV1,
LUM, S100A2, TCIM, ENAH, CADM1, MTMR3, SNX1, SUN2, EPHX3, RSRP1, OAS1, IGF2BP3, FMO2, AP3D1, PNISR, QPCT, FOSB, MID1, TMEM164, JMJD1C, AKR1B1, RCBTB2, DPYD, FXYD5, ACTN4,
FLNA, FZD2, ZRSR2, SYNM, EPS8L2, FKBP2, C3, FLRT3, MUC16, SYNE3, PPP1R12A, CX3CR1, ATP1B1, MAFB, CDIPT, IGSF3, CDH3, DCT, NCF2, OGT, ACTA2, SNAI2, DSP
